Set: LJP006 SKBR3 24H-canertinib-10
Species: Homo sapiens
Database: Enrichr library LINCS L1000 Chem Pert
Set type: genes differentially expressed after treatment with a drug or compound
Resource: https://clue.io/

Up-regulated or higher (110):
- BPIFA1 (BPI fold containing family A member 1)
- HMGCS1 (3-hydroxy-3-methylglutaryl-CoA synthase 1)
- LAMP2 (lysosome associated membrane protein 2)
- MAGEA6 (MAGE family member A6)
- LAPTM4B (lysosomal protein transmembrane 4 beta)
- CEACAM6 (CEA cell adhesion molecule 6)
- LAMA3 (laminin subunit alpha 3)
- HSPA1A (heat shock protein family A (Hsp70) member 1A)
- NMRK1 (nicotinamide riboside kinase 1)
- GNS (glucosamine (N-acetyl)-6-sulfatase)
- FOLR1 (folate receptor alpha)
- PLIN2 (perilipin 2)
- LXN (latexin)
- TENT5A (terminal nucleotidyltransferase 5A)
- MAGEA3 (MAGE family member A3)
- ALDOC (aldolase, fructose-bisphosphate C)
- TOM1L1 (target of myb1 like 1 membrane trafficking protein)
- AVPI1 (arginine vasopressin induced 1)
- MAN1A1 (mannosidase alpha class 1A member 1)
- RTL8C (retrotransposon Gag like 8C)
- TBC1D15 (TBC1 domain family member 15)
- ABHD4 (abhydrolase domain containing 4, N-acyl phospholipase B)
- SLC38A2 (solute carrier family 38 member 2)
- NCK2 (NCK adaptor protein 2)
- PSAT1 (phosphoserine aminotransferase 1)
- WIF1 (Wnt inhibitory factor 1)
- SSR4 (signal sequence receptor subunit 4)
- SDCBP (syndecan binding protein)
- KLK11 (kallikrein related peptidase 11)
- EPHX1 (epoxide hydrolase 1)
- TPP1 (tripeptidyl peptidase 1)
- FAM117A (family with sequence similarity 117 member A)
- ASCL1 (achaete-scute family bHLH transcription factor 1)
- MBNL2 (muscleblind like splicing regulator 2)
- MOSPD1 (motile sperm domain containing 1)
- ARMCX3 (armadillo repeat containing X-linked 3)
- TPM4 (tropomyosin 4)
- PNKP (polynucleotide kinase 3'-phosphatase)
- H2BC5 (H2B clustered histone 5)
- COL2A1 (collagen type II alpha 1 chain)
- IGFBP5 (insulin like growth factor binding protein 5)
- HMOX1 (heme oxygenase 1)
- PCCA (propionyl-CoA carboxylase subunit alpha)
- CTSL (cathepsin L)
- TP53I3 (tumor protein p53 inducible protein 3)
- ABCA5 (ATP binding cassette subfamily A member 5)
- HLA-E (major histocompatibility complex, class I, E)
- MPP1 (MAGUK p55 scaffold protein 1)
- NUCB2 (nucleobindin 2)
- UCP2 (uncoupling protein 2)
- H2BC12 (H2B clustered histone 12)
- GM2A (ganglioside GM2 activator)
- TPBG (trophoblast glycoprotein)
- OBSL1 (obscurin like cytoskeletal adaptor 1)
- HSPB8 (heat shock protein family B (small) member 8)
- QPRT (quinolinate phosphoribosyltransferase)
- HAL (histidine ammonia-lyase)
- HSPA2 (heat shock protein family A (Hsp70) member 2)
- MARCHF6 (membrane associated ring-CH-type finger 6)
- NEU1 (neuraminidase 1)
- SYT1 (synaptotagmin 1)
- GALNT6 (polypeptide N-acetylgalactosaminyltransferase 6)
- PLAAT3 (phospholipase A and acyltransferase 3)
- P4HA2 (prolyl 4-hydroxylase subunit alpha 2)
- SCNN1A (sodium channel epithelial 1 subunit alpha)
- BEX1 (brain expressed X-linked 1)
- STXBP2 (syntaxin binding protein 2)
- IL13RA2 (interleukin 13 receptor subunit alpha 2)
- SLC2A3 (solute carrier family 2 member 3)
- CD163 (CD163 molecule)
- BEX3 (brain expressed X-linked 3)
- CTH (cystathionine gamma-lyase)
- BNIP3 (BCL2 interacting protein 3)
- PHGDH (phosphoglycerate dehydrogenase)
- CPT1A (carnitine palmitoyltransferase 1A)
- STAT3 (signal transducer and activator of transcription 3)
- SEL1L3 (SEL1L family member 3)
- OLFML3 (olfactomedin like 3)
- DENND1B (DENN domain containing 1B)
- SLC25A14 (solute carrier family 25 member 14)
- PIR (pirin)
- SLC7A8 (solute carrier family 7 member 8)
- RPL31 (ribosomal protein L31)
- CCPG1 (cell cycle progression 1)
- TFF1 (trefoil factor 1)
- WIPI1 (WD repeat domain, phosphoinositide interacting 1)
- TUG1 (taurine up-regulated 1)
- CDKN1C (cyclin dependent kinase inhibitor 1C)
- EGF (epidermal growth factor)
- NUPR1 (nuclear protein 1, transcriptional regulator)
- MAP1LC3B (microtubule associated protein 1 light chain 3 beta)
- CORO1B (coronin 1B)
- FAM50A (family with sequence similarity 50 member A)
- PRR4 (proline rich 4)
- FADS1 (fatty acid desaturase 1)
- SMAP1 (small ArfGAP 1)
- HMGN3 (high mobility group nucleosomal binding domain 3)
- TUBB2B (tubulin beta 2B class IIb)
- SQSTM1 (sequestosome 1)
- ANGPTL2 (angiopoietin like 2)
- TFF3 (trefoil factor 3)
- FXR1 (FMR1 autosomal homolog 1)
- GSE1 (Gse1 coiled-coil protein)
- AKR1C1 (aldo-keto reductase family 1 member C1)
- RHOBTB3 (Rho related BTB domain containing 3)
- ECM1 (extracellular matrix protein 1)
- ANO10 (anoctamin 10)
- GRN (granulin precursor)
- ASNS (asparagine synthetase (glutamine-hydrolyzing))
- NEAT1 (nuclear paraspeckle assembly transcript 1)

Down-regulated or lower (85):
ASPH, ASPN, ATAD2, ATP6V0E2, BHLHE41, BOP1, C1QBP, C3, CALD1, CAMK2N1, CCL19, CCL2, CCN1, CCN2, CCNA2, CCND2, CDC25A, CDC45, CDK1, CILP, CORO1A, CRIM1, CSGALNACT1, CXCL13, DCK,
DEGS1, DHFR, DPYSL2, DTL, EIF5A, GINS1, GPRC5A, H4C3, HLA-DQA1, HLA-DQB1, IFRD2, IGFBP7, IPO4, KCNMA1, KCTD12, KRT6B, KRT7, LIMCH1, LRIG1, MAK16, MARCKSL1, MCM4, MRPL3, MYBL1, MYBL2,
NME1, NOP56, NVL, PBK, PCCB, PDE8B, PFKP, PIK3R1, PLAT, PLN, PNMA2, POLE2, PRKCD, PRNP, RANBP1, RNF128, RRM2, RTN1, SERPINE2, SORL1, SOX9, SPARC, SPARCL1, SPOCK1, SPON1,
SRM, SRSF6, TGFBR2, THBS1, TNFAIP6, TNFRSF12A, TPM1, TYMS, XIST, YWHAB
